Set: MSX2
Species: Homo sapiens
Database: Harmonizome dataset CM4AI KOLF21J CRISPRi Gene Perturbation Atlas
Description: msh homeobox 2. This gene encodes a member of the muscle segment homeobox gene family. The encoded protein is a transcriptional repressor whose normal activity may establish a balance between survival and apoptosis of neural crest-derived cells required for proper craniofacial morphogenesis. The encoded protein may also have a role in promoting cell growth under certain conditions and may be an important target for the RAS signaling pathways. Mutations in this gene are associated with parietal foramina 1 and craniosynostosis type 2. [provided by RefSeq, Jul 2008] (NCBI Entrez Gene Database, 4488)
Set type: gene perturbation
Association: gene-gene perturbation associations by differential expression of gene A following perturbation of gene B
Measurement: gene expression by RNA-seq

Increased expression (203):
NIM1K, COX6A2, TAS2R19, SPATA22, SLC22A11, TNFSF13, LTB, LY6G5C, MUC16, PIK3R6, FAM177B, SERPINE3, IRF4, LOC124906892, ZC3H12D, ADGRG3, CD28, CCDC177, ADAP1, PSD2, TMEM52B, HORMAD2, RHOXF2, ABHD16B, NCF1,
ALDH8A1, ZNF467, PDYN, HMGN1, PON1, ADAD2, AKR1C4, PRELP, RSPH6A, CELF3, GJB1, HES2, NUDT18, CPB2, GLRA3, MS4A15, MMP20, THEMIS, C3orf22, KCNRG, MYOM2, IFNK, AVP, CPLX3, ZAP70,
SIGLEC9, C9orf152, LYVE1, PARP3, CHADL, WNT16, MYEOV, BDKRB1, ABCC12, APOBEC3A, SLC2A5, FMO2, CLDN14, SELE, H2BC1, ALPG, VXN, FREY1, GSTT4, ZNF593OS, CIMAP1D, WASL-DT, MLANA, SDR16C5, CCDC42,
SELPLG, FER1L6, NDRG1, TSSK4, KLHL33, PCDHB10, IRF5, CBLN2, TLR8, EXOC3L1, CCR3, OR10K1, C7orf57, SAMD11, TAS1R1, GDF6, CNTN6, SPATA31G1, ACADL, SLC6A13, KLK3, SAMD9, RSAD2, TMEM132E, CCDC154,
PTPN22, PMAIP1, DES, CMTM8, IL12A, CALML6, ITGB2, TBC1D28, SUN3, EDN3, KLK5, TTC16, CAMK2A, MKRN3, CPA3, CGB7, PCP2, PRR23A, IL1B, C11orf96, THTPA, SYNE3, CHI3L2, CST1, P2RX2,
KLK14, PXT1, NPAS4, TMEM255A, LHB, TGM6, ZPLD1, SLC17A3, RAB6C, IFITM10, ANKRD65, MB, GCSAML, GALNTL5, CHRDL2, IRX1, CFB, AMPD1, TMPRSS15, REEP1, RTN4RL1, CD8B, LYZ, ARGFX, SLC34A3,
CCNO, TTC24, XRCC6, ID1, GLRB, GNPTAB, LBP, FGFR3, CHIC1, ZNF717, POPDC1, NFX1, ANGPTL1, AGMAT, ZNF835, CLPTM1, HUNK, LOX, CCN3, NACC1, CHIT1, B3GNT9, DEFB134, TAS2R13, ZNF630,
ATP6V1C1, NISCH, ERBIN, TIAM2, MAGOHB, FAM186B, PSME1, MACIR, PTPRJ, UBE2D3, UCKL1, UBR2, WSCD1, GIPC1, NRP2, PTTG1IP, HELB, SUV39H1, NEGR1, STMP1, POLE3, MTSS2, DPY30, ZNF182, IGFBP4,
TDRD3, GGH, GLA

Decreased expression (96):
RAI1, PLEKHD1, MMD, FADS6, MMP21, HGF, GRHL3, CPNE9, TNFRSF1B, CASKIN1, RUMY3, RIN1, KIAA0753, MPDU1, AIFM3, ASPA, SLC23A1, C17orf113, GNRHR, HEPHL1, FAM216B, VCX, ITIH6, RAMP3, ZC2HC1B,
SMIM45, KLRK1, PNLIPRP2, FOXN4, XKRX, PGLYRP1, CXCL14, CALCA, CYP2F1, CFP, HRH1, SCN2A, SLC8A3, CYS1, IER5L, FIBIN, CHRFAM7A, ANKRD55, LPAR5, ZMYND15, APBB1IP, DYNLT5, HVCN1, RIPOR3, PABPC4L,
DDHD1, ZNF484, KPNA1, KREMEN2, CFD, VASH1, MRTO4, ALDH3A2, DDX54, MKX, CERS3, MGA, ZMIZ1, CSNK1G3, ERMARD, XIAP, SRGAP2C, MVD, EFCAB5, PRTG, DIMT1, ING5, SEC63, SLC25A13, APEX1,
TIPE3, CENPO, MRPL58, OTUD4, ALKBH7, ZNF26, KMT2B, ZNRF1, CXXC5, PIGK, RPS28, MRPS31, CPQ, KPNA4, DTX3L, GPR135, PSMF1, GLOD4, DIAPH1, TRANK1, FXR2
